Organism: Mus musculus
Source: Enrichr library RNAseq Automatic GEO Signatures Mouse
Set type: genes differentially expressed between conditions of a GEO RNA-seq study

Up-regulated or higher (250):
2510039O18Rik, 9930111J21Rik2, Abcb1b, Acads, Acy1, Adam15, Adi1, Agpat2, Ahcy, Akap13, Aldh16a1, Aldh7a1, Aldh9a1, Alg8, Ap2a2, Ap5z1, Aph1c, Arhgap17, Arid5a, Arl6ip4, Armc5, Arpc1b, Arpc4, Arrb2, Asb10,
B4galt6, Batf2, BC017158, BC029722, Bend4, Bin1, Cables1, Cacna1f, Camk1, Casp1, Cc2d1b, Ccnb2, Cd14, Cd209a, Cdt1, Ciao2a, Clcc1, Clec12a, Cln6, Clta, Cmtm3, Cpsf4, Cryba4, Crybb1, Csk,
Cst3, Ctsf, Cyrib, Cysltr1, Dclre1c, Dcxr, Dennd4b, Depdc7, Dera, Dhrs3, Dhrs7, Dpagt1, Dpp9, Dusp6, E2f1, Ebp, Eml3, Epn1, Ethe1, Etv1, Fam89b, Fes, Fggy, Folr2, Frmd8,
Gamt, Gas7, Gbp7, Gga1, Ggh, Gipc1, Glb1, Glmp, Gm38317, Gm8121, Gm9920, Gpr165, Gpr183, Gpx3, Gyg1, Hdac9, Hmox2, Hp, Hpn, Hs1bp3, Idh2, Idua, Ifi47, Ifnar2, Igf2bp3,
Igfbp4, Il3ra, Il6ra, Inka1, Ints6l, Irak2, Irak4, Krt80, Lamtor1, Lbx1, Limd2, Lst1, Ly96, Map1s, Map3k5, Mid1ip1, Milr1, Mob3a, Mob3b, Mroh1, Mtr, Mtus1, Ncoa4-ps, Neurl1a, Nme6,
Npepl1, Nr2c2ap, Ntpcr, Nudt16l1, Ocel1, Oma1, Ophn1, Paox, Paqr7, Parp12, Pdxk, Phka2, Phyhd1, Pkmyt1, Pkn1, Plcb3, Plekhg5, Plekho1, Pml, Ppp1r18, Prps2, Psmb10, Psmb9, Ptgr1, Ptpn18,
Pts, Pusl1, Pxn, Pycard, Pygl, Pyroxd2, Rab1b, Rab29, Rab35, Rab5c, Ralb, Ramp1, Rapsn, Rbfa, Rcbtb2, Rcc2, Retsat, Rffl, Rgl1, Rgs10, Rgs7bp, Rnaset2a, Rnf130, Zfp36, Rnf26,
Rnpep, Rogdi, Rtkn2, Rufy1, Samm50, Samsn1, Scamp4, Sdc4, Sdhd, Serpinb8, Sgk3, Sgsh, Sh3bgrl3, Sh3bp1, Sh3gl1, Siglech, Slc12a9, Slc16a7, Slc25a10, Slc25a45, Slc2a5, Slc31a1, Slc75a1, Slc7a13, Slc7a7,
Smagp, Smap2, Smim1, Snapc5, Snta1, Snx20, Snx24, Snx30, Snx5, Snx6, Snx8, Sp140, Sqor, St8sia4, Stab1, Stat6, Swap70, Syne3, Tacc1, Tacc3, Tbc1d5, Tektip1, Tex261, Tfe3, Tirap,
Tln2, Tm6sf1, Tmco4, Tmem176a, Tmem176b, Tmem192, Tmem243, Tmem63a, Tnfaip8, Tnfrsf1a, Tradd, Trim21, Trim47, Tsc22d4, Txnip, Vps26c, Wasf2, Wdr72, Wipf1, Wwp1, Zfp120, Zfp703, Zfp710, Zfp993, Zfyve21

Down-regulated or lower (250):
Nfib, Slc25a37, Itm2a, Wnt4, Hcn2, Cnmd, Snrpn, Serinc2, Efs, Arhgef9, Alcam, Vcan, Nedd4, Prom1, Lamb1, Erbb2, Bnip3l, Clcn2, Slc25a39, Tinagl1, AC152063.15, Trib2, Gypa, Tppp3, Ephb4,
Tspan13, Mylk3, Ggt7, Fat4, Pcbp4, Tle2, Ank3, Cttn, Spint2, Myh10, Gulp1, Tmem178b, Pbx1, Dclk2, C1ql3, Kif1a, Cdr2, Smarcd3, Camkv, Angptl1, Sgcd, Sox5, Adgrv1, Gpc6, Adamts7,
Tead2, Vcam1, Macroh2a2, Smoc2, Gpc3, Pdlim1, Col12a1, Uchl1, Eya1, Ndrg2, Col11a1, Bbc3, Tenm3, Fndc4, Mapk11, Zfp503, Chn1, Dcaf12l1, Dlgap1, Sorcs1, Ccnd2, Capn6, Cachd1, F2r, Prdx2,
Fsd1l, Cdh11, Nrxn3, Zfp521, Carmil3, Pdlim7, Nckap1, Zfp37, Sfrp1, Ankrd13b, Klf12, Snca, Col5a1, Adgrl3, Ecrg4, Ttbk2, Npdc1, Mical3, Tnc, Mmp2, Fgfr2, Alas2, Cacna1e, Col5a2, Hbb-bt,
Gjc1, Tsc22d1, Tubb2b, Rhbdf1, Mest, Ly6h, Rhou, Ccdc3, Col11a2, Mtss2, Cxcl12, Ltbp4, Hba-a2, Apbb1, Tspo2, Flrt3, Map1b, Fez1, Bmp1, Ptprf, Ctxn1, Kirrel3, Hba-a1, Col4a2, Zfp507,
Slc22a17, Rundc3a, Gxylt2, Klhl29, Ptpru, Ptprd, Cadm2, Nid1, Cd24a, Cadm1, Marchf2, Fabp7, Sema6a, Ptn, Pxdn, Sned1, Ephb1, Fstl1, Ehd3, Myt1l, Nfia, Plxna4, Nfix, Col6a1, Mfap2,
Ptprz1, Hlf, Col4a1, Flrt1, Arpp21, Peg3, Mfap4, Col9a2, Mpdz, Dlk1, Mmp14, Mdk, Reln, Nrxn2, Amot, Carmil2, Epha5, Gria2, Lhx6, Plppr3, Matn4, Mcf2l, Cnih3, Slit2, Gfod1,
Mkrn1, Serpinh1, Khdrbs3, Pkp1, Pcdh11x, Igsf3, Chchd10, Grb10, Bicd1, Gm5859, Megf6, Yap1, Bpgm, Robo2, Grik1, Itih5, Tspan18, Dennd2a, Ca11, Slc1a3, Pcdhgc5, Plxna2, Arhgef40, Syt5, Fat1,
Itga7, Nhsl1, Slc7a11, Scarf2, Rai14, Synpo2, Fbn2, Sorbs2, Traf4, Tmod1, Plagl1, Npr2, Gli3, Wscd1, Thsd7a, Fam220a, Agrn, Flrt2, Ache, Plce1, Fech, Zfp9, Fras1, Sdc1, Igf2r,
Slc1a4, Fhl1, Kank1, Parva, D630045J12Rik, Phldb2, Hbb-bs, Map1a, Rnf122, Sytl2, Fkbp10, Ube2l6, Rnd2, Asxl3, Sulf1, Pfn2, Akap12, Fbln2, Cpxm1, Camk4, Zfpm1, Mageh1, Kcnq3, Tenm4, Lrrc17

Gene list: Transcriptional Endothelial Lacking Tgfbr2 GSE146487 1
Study: GSE146487
